# PHA-00846566E-7046

Organism: Homo sapiens
Source: Harmonizome dataset CMAP Signatures of Differentially Expressed Genes for Small Molecules
Set type: small molecule perturbation
Association: gene-small molecule associations by differential expression of gene following small molecule perturbation
Measurement: gene expression by microarray

Increased expression (97):
TGFA UCP2 FLVCR2 KLHL18 GABARAPL1 ZNF197 DDR1-DT REM1 TLX2 SHISAL1 PAOX RHBDF2 NALF1 SFI1 GRK2 TRAPPC14 RNF39 UBOX5 PALM SLC24A1 KLHL22 JUND FCER1G ZNF821 FLI1
MXRA8 GATA3 NOP14-AS1 UBXN1 TNS1 FRS3 HEATR6 MECP2 RNGTT APLP2 SAMD4A EIF1 IL20RA CISH FUT4 CENPI GUK1 DZIP3 BCKDHB FBXL15 BICD1 POLG ZBTB22 SULT1A2 INPP4A
METTL5 ERMAP PRKAR1B CYP3A4 MAP1A SLC12A4 NCS1 QTGAL MMP14 NSMF SCEL CSE1L SORBS3 MX1 TMEM183A NSD2 ZNF37BP DOHH ATRX CREB3L1 LRRFIP1 ABCB9 CYP2E1 BCL2L1 FGF2
NEK3 PLAGL2 PGPEP1 FER SIDT2 PDGFB STK17B SLC9A5 TUBA3C SMG6 EIF4ENIF1 SMC1A REPS1 DOCK10 FOXG1 STK4 MSL3 TIMP4 CELSR3 NT5M AP2A2 ZNF14

Decreased expression (98):
AAAS, ABHD18, ABHD3, ADAM15, ADAMTS1, ADPRM, ANKRA2, B4GALT2, BBS7, BCL11B, BDH1, BPNT2, C14orf93, CAPN15, CASZ1, CEP295, CES3, CLEC4E, CNGB3, CNIH3, COL9A3, CPPED1, CSK, DNAJC3, DSCAM,
EDIL3, EEIG1, EGR2, FAM131B, FAM50B, FCGR2A, FCHO1, GABRA2, GDPD3, GLCE, GTF2A1, HIRIP3, HSD17B11, IGFLR1, IKZF5, IL33, IL7, IPPK, KCNJ2, KMT5A, LIFR, LIPG, LOC202181, MCTP1, MCTP2,
MFSD6, MINDY3, MRPL28, MYL9, MYLK, NOL10, OPA3, OSMR, P2RY6, PARD6A, PER3, PIM1, PIM2, PLEKHB1, POLR3F, PRAME, RAB36, RNF2, RNF43, RRAGB, S100A3, SCD5, SCGB2A2, SLC2A11, SMAD7,
SOBP, SPIDR, SSNA1, STARD3, SYT17, SYTL2, TANC2, TAOK1, TNFSF15, TRAF6, TRMT2A, TRPM4, TSPAN12, TUBG2, ZFHX2, ZKSCAN4, ZNF230, ZNF41, ZNF426, ZNF428, ZNF580, ZNF639, ZNHIT2
